Organism: Homo sapiens
Source: Enrichr library LINCS L1000 Chem Pert
Set type: genes differentially expressed after treatment with a drug or compound
Resource: https://clue.io/

Up-regulated or higher (147):
- ABCA5 (ATP binding cassette subfamily A member 5)
- ABCA6 (ATP binding cassette subfamily A member 6)
- ABCF2 (ATP binding cassette subfamily F member 2)
- ADAMTS7 (ADAM metallopeptidase with thrombospondin type 1 motif 7)
- ADCYAP1 (adenylate cyclase activating polypeptide 1)
- AKR1B1 (aldo-keto reductase family 1 member B)
- ALX3 (ALX homeobox 3)
- AMDHD2 (amidohydrolase domain containing 2)
- ANGPTL2 (angiopoietin like 2)
- ANKRA2 (ankyrin repeat family A member 2)
- ANKRD10 (ankyrin repeat domain 10)
- ANKRD17 (ankyrin repeat domain 17)
- AP2S1 (adaptor related protein complex 2 subunit sigma 1)
- APOE (apolipoprotein E)
- AQP1 (aquaporin 1 (Colton blood group))
- ARF3 (ARF GTPase 3)
- ARHGAP33 (Rho GTPase activating protein 33)
- ARHGAP35 (Rho GTPase activating protein 35)
- ARID1A (AT-rich interaction domain 1A)
- ARID5B (AT-rich interaction domain 5B)
- ASPA (aspartoacylase)
- ATP11A (ATPase phospholipid transporting 11A)
- ATP1A1 (ATPase Na+/K+ transporting subunit alpha 1)
- ATP2B1 (ATPase plasma membrane Ca2+ transporting 1)
- ATP2B2 (ATPase plasma membrane Ca2+ transporting 2)
- ATP2B3 (ATPase plasma membrane Ca2+ transporting 3)
- ATP2C1 (ATPase secretory pathway Ca2+ transporting 1)
- ATP5F1D (ATP synthase F1 subunit delta)
- ATP6V0C (ATPase H+ transporting V0 subunit c)
- ATXN10 (ataxin 10)
- ATXN2L (ataxin 2 like)
- BAG4 (BAG cochaperone 4)
- BAIAP2 (BAR/IMD domain containing adaptor protein 2)
- BAP1 (BRCA1 associated deubiquitinase 1)
- BCKDK (branched chain keto acid dehydrogenase kinase)
- BCL10 (BCL10 immune signaling adaptor)
- BCLAF1 (BCL2 associated transcription factor 1)
- BIRC5 (baculoviral IAP repeat containing 5)
- BTN2A2 (butyrophilin subfamily 2 member A2)
- C1orf116 (chromosome 1 open reading frame 116)
- C6orf62 (chromosome 6 open reading frame 62)
- CA14 (carbonic anhydrase 14)
- CA4 (carbonic anhydrase 4)
- CACNG4 (calcium voltage-gated channel auxiliary subunit gamma 4)
- CACNG5 (calcium voltage-gated channel auxiliary subunit gamma 5)
- CALU (calumenin)
- CAP2 (cyclase associated actin cytoskeleton regulatory protein 2)
- CAPN10 (calpain 10)
- CARMIL1 (capping protein regulator and myosin 1 linker 1)
- CASP6 (caspase 6)
- CBX3 (chromobox 3)
- CCDC59 (coiled-coil domain containing 59)
- CCKAR (cholecystokinin A receptor)
- CCND2 (cyclin D2)
- CCR9 (C-C motif chemokine receptor 9)
- CD44 (CD44 molecule (IN blood group))
- CEACAM1 (CEA cell adhesion molecule 1)
- CETN1 (centrin 1)
- CFH (complement factor H)
- CHD8 (chromodomain helicase DNA binding protein 8)
- CLCNKB (chloride voltage-gated channel Kb)
- CLDN7 (claudin 7)
- CLN8 (CLN8 transmembrane ER and ERGIC protein)
- CPS1 (carbamoyl-phosphate synthase 1)
- CPSF6 (cleavage and polyadenylation specific factor 6)
- CRBN (cereblon)
- CYTH1 (cytohesin 1)
- DCT (dopachrome tautomerase)
- DHRS7 (dehydrogenase/reductase 7)
- DKK3 (dickkopf Wnt signaling pathway inhibitor 3)
- DOP1A (DOP1 leucine zipper like protein A)
- EHD2 (EH domain containing 2)
- EI24 (EI24 autophagy associated transmembrane protein)
- EIF1AX (eukaryotic translation initiation factor 1A X-linked)
- EIF4E (eukaryotic translation initiation factor 4E)
- EMC7 (ER membrane protein complex subunit 7)
- EN1 (engrailed homeobox 1)
- EZH2 (enhancer of zeste 2 polycomb repressive complex 2 subunit)
- FAM149B1 (family with sequence similarity 149 member B1)
- FAM153A (family with sequence similarity 153 member A)
- FBXL12 (F-box and leucine rich repeat protein 12)
- FGF5 (fibroblast growth factor 5)
- FRY (FRY microtubule binding protein)
- FZD3 (frizzled class receptor 3)
- G3BP1 (G3BP stress granule assembly factor 1)
- GPR107 (G protein-coupled receptor 107)
- GPR22 (G protein-coupled receptor 22)
- H2AC11 (H2A clustered histone 11)
- H2BC4 (H2B clustered histone 4)
- HCFC2 (host cell factor C2)
- HDAC6 (histone deacetylase 6)
- HEMK1 (HemK methyltransferase 1, mitochondrial release factors N(5)-glutamine)
- HNF4G (hepatocyte nuclear factor 4 gamma)
- HNRNPAB (heterogeneous nuclear ribonucleoprotein A/B)
- HNRNPL (heterogeneous nuclear ribonucleoprotein L)
- HOMER2 (homer scaffold protein 2)
- HOXA1 (homeobox A1)
- HTR5A (5-hydroxytryptamine receptor 5A)
- INKA2 (inka box actin regulator 2)
- JPT2 (Jupiter microtubule associated homolog 2)
- KIF22 (kinesin family member 22)
- KIF2C (kinesin family member 2C)
- KIF5C (kinesin family member 5C)
- LAP3 (leucine aminopeptidase 3)
- LOXL3 (lysyl oxidase like 3)
- MPC2 (mitochondrial pyruvate carrier 2)
- MYOZ2 (myozenin 2)
- NABP1 (nucleic acid binding protein 1)
- NALF1 (NALCN channel auxiliary factor 1)
- NOS3 (nitric oxide synthase 3)
- NOX4 (NADPH oxidase 4)
- NOX5 (NADPH oxidase 5)
- NPC1 (NPC intracellular cholesterol transporter 1)
- NPR2 (natriuretic peptide receptor 2)
- NPRL3 (NPR3 like, GATOR1 complex subunit)
- ODR4 (odr-4 GPCR localization factor homolog)
- P4HA2 (prolyl 4-hydroxylase subunit alpha 2)
- P4HTM (prolyl 4-hydroxylase, transmembrane)
- PHKB (phosphorylase kinase regulatory subunit beta)
- PKP3 (plakophilin 3)
- PNP (purine nucleoside phosphorylase)
- POLR1C (RNA polymerase I and III subunit C)
- PPIL2 (peptidylprolyl isomerase like 2)
- PPP6R1 (protein phosphatase 6 regulatory subunit 1)
- PRKAG2 (protein kinase AMP-activated non-catalytic subunit gamma 2)
- PSIP1 (PC4 and SRSF1 interacting protein 1)
- PSMD9 (proteasome 26S subunit, non-ATPase 9)
- PWP1 (PWP1 homolog, endonuclein)
- RAB27A (RAB27A, member RAS oncogene family)
- RAD50 (RAD50 double strand break repair protein)
- REG1CP (regenerating family member 1 gamma, pseudogene)
- RNF167 (ring finger protein 167)
- SEC63 (SEC63 protein translocation regulator)
- SH3BP5 (SH3 domain binding protein 5)
- SMYD3 (SET and MYND domain containing 3)
- SORBS3 (sorbin and SH3 domain containing 3)
- SPEN (spen family transcriptional repressor)
- SYK (spleen associated tyrosine kinase)
- SZRD1 (SUZ RNA binding domain containing 1)
- TAF1A (TATA-box binding protein associated factor, RNA polymerase I subunit A)
- TAF4 (TATA-box binding protein associated factor 4)
- TBC1D1 (TBC1 domain family member 1)
- UBE2C (ubiquitin conjugating enzyme E2 C)
- UBQLN2 (ubiquilin 2)
- UTP14A (UTP14A small subunit processome component)
- XBP1 (X-box binding protein 1)
- ZNF821 (zinc finger protein 821)

Down-regulated or lower (87):
HFE, BLNK, COPB2, CD7, ALDH9A1, CORO1A, IGHM, ASPN, CASKIN2, PRB1, GBE1, CASP3, C5, B3GALT1, ERC2, EML3, BCL6, EP300, HEPH, PLXNA1, PPP2R5D, TBP, DOCK6, NAV2, ANKRD12,
DHRS2, IL16, CEP135, CACFD1, PTPRK, ZNF586, ALDOA, GDNF, CLEC1B, CTNNA1, DDX19A, NPEPL1, RXYLT1, TMEM258, SPINK2, SFRP1, BAD, CENPC, OXCT1, FH, JMJD7, KANSL1L, AUP1, LPGAT1, CYP1A1,
CD81, RARB, NPBWR2, SIKE1, H2BC8, FUBP1, RFX5, HLTF, CRY2, HSPH1, HESX1, DNMT1, RPL18, CRK, ADCK2, INPP1, ASF1A, DBR1, MELK, MSH6, NOSIP, FERMT2, CRISP3, DOC2B, REEP4,
IPO13, CLN3, RRP8, SSTR3, SLC22A1, BLOC1S1, TPD52L2, RECK, DKC1, CASP2, CLUL1, RPL39L

Gene set: CPC006 NCIH2073 6H-narciclasine-10.0
